Organism: Mus musculus
Source: Enrichr library RNAseq Automatic GEO Signatures Mouse
Set type: genes differentially expressed between conditions of a GEO RNA-seq study

Up-regulated or higher (250):
1810010H24Rik, 2010106E10Rik, 2200002D01Rik, AA986860, Abca1, Abcb1a, Acaa1b, Acadl, Ccr9, Acot2, Acsm5, Acy1, Adh1, Adh4, Adora1, AF529169, Agtpbp1, Ahnak, Ajm1, Akp3, Akr1b7, Akr1b8, Akr1c12, Aldh4a1, Amy2a2,
Amy2a3, Amy2a4, Amy2a5, Angptl4, Dao, Apol9b, Aqp11, Aqp3, Por, Arg2, Arl4a, Aspa, Atf5, Atp13a4, Atp2b4, Atp7b, Bco1, Bend5, Bmp3, Bmp8a, Bnip3, Bpnt1, Brdt, Cpb1, Casz1,
Cd59a, Cdc42ep2, Cel, Cela2a, Cela3b, Cep85, Ces1f, Ces2g, Chd9, Cimap1b, Cirbp, Cited2, Cldn23, Clec2e, Clec2h, Cnbd2, Cobl, Cpa1, Cpa2, Cpn2, Cpt1b, Creb3l3, Crybg2, Cryz, Ctrb1,
Cxcl16, Cyb5r3, Cybrd1, Cyp27a1, Cyp2b10, Cyp2c65, Cyp2c66, Cyp2c67, Cyp2d26, Cyp2j6, Cyp3a11, Cyp3a13, Cyp4b1, Cyp4v3, Dbp, Defb1, Dipk1c, Dmtn, Eci2, Efnb2, Egln3, Emp1, Enpp3, Epas1, Hlf, Nbl1,
Epha1, Etnk2, Fads6, Fkbp5, Flvcr2, Fmo5, Foxb2, Gadd45b, Gal3st2, Galnt15, Galnt17, Gcnt2, Gm15502, Gm27228, Gml, Gng7, Got1, Gp2, Gskip, Gsn, Gsta1, Gsta4, Gsta5, Gstm1, Gstm3,
Gstm6, Guca2b, Hbegf, Hdc, Herpud1, Hif3a, Hoga1, Hpgd, Hs3st4, Hsd17b11, Hsd17b13, Htra3, Hyi, Inmt, Irs2, Itpripl2, Jazf1, Kalrn, Khk, Kif21b, Lgals3, Lmna, Ly6m, Maff, MARC2,
Me3, Mgam, Mgst3, Miga1, Mnmip1, Mpc1, Mt1, Mt2, Muc17, Mylk3, N4bp2l1, Nanp, Nat8, Nat8f5, Nat8f7, Ndrg1, Ndrg2, Nid1, Nipal1, Nr1i3, Nt5e, Osgin1, Papss2, Pdk4, Pfkfb4,
Ggt1, Pgm2, Pla1a, Pla2g12b, Plcd3, Plekhf1, Plscr1, Pnliprp1, Ppargc1a, Ppm1j, Prss2, Try4, Prss3b, Prxl2a, Ptpre, Rab30, Rab4a, Rbm8a2, Rdh9, Reg1, Reg3d, Retreg1, Retsat, Rnf157, S100g,
Cd36, Scin, Sco2, Serpina1e, Sis, Slc10a2, Slc13a2, Slc15a1, Slc19a1, Slc22a13b, Slc25a24, Slc26a8, Slc28a1, Slc2a5, Slc2a7, Slc2a9, Slc30a10, Slc37a2, Slc47a1, Slc5a1, Slc5a12, Slc5a4a, Slc5a4b, Slc60a2-ps1, Slc6a19,
Slc6a20a, Slc6a20b, Slc6a4, Smtnl1, Sphk1, Spon2, Stard5, Stk10, Sult2b1, Sult6b2, Tafa3, Tm4sf5, Tppp, Trib3, Try5, Tsc22d3, Tsku, Tymp, Ugcg, Unc5b, Usp2, Vat1, Wnt4, Zbtb16

Down-regulated or lower (250):
1700001J11Rik, Acot7, Adamts15, Adgrl2, Afp, Ak7, Aldh3b2, Alox5ap, Ang4, Ankle1, Anln, Ano1, Apol10a, Apol10b, Arhgap29, Arhgef28, Arl4c, Art2a, Ascl2, Aurka, AY761184, Baiap3, Batf2, Bcl2l15, Bhlha15,
C1qtnf1, Card11, Cbs, Ccdc3, Ccn1, Ccnd1, Cd44, Cdc25c, Cdc6, Cdca7, Cdkn2c, Cdo1, Cdsn, Ceacam2, Cenpa, Cfi, Ciita, Ckb, Clca1, Clca3a2, Clip2, Cnn3, Cpap, Gip, Cttnbp2nl,
Cym, Czib, Dapk2, Defa23, Defa24, Defa3, Defa30, Defa43, Dio1, Dio3, Dlgap1, Dnah5, Dnah8, Dnd1, Duox2, Efna3, Egflam, Elovl6, Enkd1, Epb42, Ephb3, Erdr1x, Esam, Espl1, Esr1,
Exph5, Fabp6, Fads1, Fam149a, Fbxl21, Fgf15, Fmn2, Fndc8, Frem2, Fzd2, Fzd7, Gatm, Gkn3, Gls2, Gm11735, Gm14049, Gm14219, Gm15312, Gm27149, GM28046, GM28048, Gm3411, Gm3488, Gm38356, Gm4956,
Gm6741, Gpr55, Gpx2, Gsdmc, Gsdmc2, Gsdmc3, Gsdmc4, Gsdmcl2, Hao2, Hba-a2, Hbb-bt, Hemgn, Hgd, Hivep2, Hk2, Hsph1, Htr4, Iffo2, Ifi47, Ifit2, Ifitm3, Ift172, Igsf9b, Irf1, Irs1,
Itga1, Itgam, Itln1, Kcne3, Kcnh3, Kcnt1, Kif22, Kif24, Kif26b, Kif4, Klb, Kpna2, Ldlrad4, Lect2, Lgals12, Lpin1, Ly6a, Lypd8l, Lyz1, Map2, Map3k20, Mcpt1, Hgf, Mex3a, Mphosph9,
Mreg, Mroh2a, Myof, Nat14, Nkd1, Notum, Npnt, Nrep, Nrp1, Nts, Ogdhl, Olfm4, Orai2, Oxct1, Pak3, Parp8, Pax4, Pcdh19, Pcsk1, Pcsk1n, Pcyox1l, Pde10a, Pdia2, Pgr, Pik3r3,
Pkp1, Pla2g4b, Pla2g4c, Plcb2, Plcb4, Plekha2, Rbp7, Pramel52-ps, Prc1, Prelp, Prom1, Psmb9, Ptger4, Ptpro, Ptpru, Pwwp4c, Pycr2, Rdh1, Rdh16, Recql, Rep15, Rgmb, Rnpep, Rragb, Rtn4ip1,
Sack1c, Scg3, Scn2b, Sec11c, Sema7a, Serpina1f, Sfrp2, Sfrp5, Sh3bgr, Slc14a1, Slc16a12, Slc25a35, Slc28a3, Slc2a13, Slc2a4rg-ps, Slco3a1, Slit1, Sntb1, Socs1, Sorbs2, Spdl1, Stab2, Steap1, Steap3, Stxbp1,
Syk, Sypl2, Tet1, Thoc6, Tlr1, Tlr2, Tmed6, Tmeff1, Tmem158, Tmem229a, Tmem231, Tnfrsf11a, Tnfrsf19, Tnfsf13b, Trim17, Trpa1, Uck1, Vcan, Wdr90, Wfdc16, Wfikkn2, Wls, Xlr3a, Xlr3b, Zbp1

Gene set: Small Intestinal Crypts Mex3A GSE141191 1
Study: GSE141191
